Set: BRD-A45498368_WYE-125132_HA1E_24_h_0.04_um
Species: Homo sapiens
Database: Harmonizome dataset LINCS L1000 CMAP Signatures of Differentially Expressed Genes for Small Molecules
Set type: small molecule perturbation
Association: gene-small molecule associations by differential expression of gene following small molecule perturbation
Measurement: gene expression by L1000 assay

Increased expression (64):
- RAP1GAP2 (RAP1 GTPase activating protein 2)
- HAUS4 (HAUS augmin like complex subunit 4)
- REG1A (regenerating family member 1 alpha)
- XIST (X inactive specific transcript)
- RGS5 (regulator of G protein signaling 5)
- ITGB4 (integrin subunit beta 4)
- CDKN1A (cyclin dependent kinase inhibitor 1A)
- CRABP2 (cellular retinoic acid binding protein 2)
- 1060P11.3
- SFRP4 (secreted frizzled related protein 4)
- KCNN4 (potassium calcium-activated channel subfamily N member 4)
- EIF3L (eukaryotic translation initiation factor 3 subunit L)
- CCNB1IP1 (cyclin B1 interacting protein 1)
- DENND2D (DENN domain containing 2D)
- TCF7L2 (transcription factor 7 like 2)
- SNHG32 (small nucleolar RNA host gene 32)
- CXCL12 (C-X-C motif chemokine ligand 12)
- GOLGA8H (golgin A8 family member H)
- SNCA (synuclein alpha)
- ATP9A (ATPase phospholipid transporting 9A)
- SQOR (sulfide quinone oxidoreductase)
- NOP53 (NOP53 ribosome biogenesis factor)
- PILRB (paired immunoglobin like type 2 receptor beta)
- DSP (desmoplakin)
- EIF4B (eukaryotic translation initiation factor 4B)
- PPFIBP2 (PPFIB scaffold protein 2)
- LCK (LCK proto-oncogene, Src family tyrosine kinase)
- EDN1 (endothelin 1)
- PLAU (plasminogen activator, urokinase)
- IMPDH2 (inosine monophosphate dehydrogenase 2)
- CEACAM6 (CEA cell adhesion molecule 6)
- OSBPL1A (oxysterol binding protein like 1A)
- TOX (thymocyte selection associated high mobility group box)
- PADI2 (peptidyl arginine deiminase 2)
- LETMD1 (LETM1 domain containing 1)
- EIF3F (eukaryotic translation initiation factor 3 subunit F)
- MAFF (MAF bZIP transcription factor F)
- PRKCD (protein kinase C delta)
- LTA4H (leukotriene A4 hydrolase)
- F3 (coagulation factor III, tissue factor)
- COL8A2 (collagen type VIII alpha 2 chain)
- HLA-DQA1 (major histocompatibility complex, class II, DQ alpha 1)
- FAR2 (fatty acyl-CoA reductase 2)
- EPCAM (epithelial cell adhesion molecule)
- TRD (T cell receptor delta locus)
- NOTCH1 (notch receptor 1)
- TMC5 (transmembrane channel like 5)
- ABCA1 (ATP binding cassette subfamily A member 1)
- ANXA3 (annexin A3)
- FOXG1 (forkhead box G1)
- CTSK (cathepsin K)
- DKK1 (dickkopf Wnt signaling pathway inhibitor 1)
- SWAP70 (switching B cell complex subunit SWAP70)
- BMP4 (bone morphogenetic protein 4)
- CDK5RAP3 (CDK5 regulatory subunit associated protein 3)
- ETHE1 (ETHE1 persulfide dioxygenase)
- IGBP1 (immunoglobulin binding protein 1)
- PECR (peroxisomal trans-2-enoyl-CoA reductase)
- IRS2 (insulin receptor substrate 2)
- KRT81 (keratin 81)
- SLC25A6 (solute carrier family 25 member 6)
- CDH3 (cadherin 3)
- CEMIP (cell migration inducing hyaluronidase 1)
- SULF1 (sulfatase 1)

Decreased expression (96):
STC2, SPAG4, SCARB1, HSPB8, PHGDH, TMT1A, VEGFA, AK4, AKR1C3, SLC7A5, AMMECR1, DDIT4, ACAT2, FABP5, EGLN3, BCHE, KRT10, HMOX1, HILPDA, CLN5, FAH, VLDLR, DHCR24, YARS1, KDELR2,
CTSZ, FKBP14, INSIG1, EIF4EBP1, SCD, LY6D, GATA2, ALDOC, FAM162A, SERPINE2, DHCR7, PGM1, P4HA1, EPHX1, YWHAB, BCAT1, AQP3, CPA3, GSTM3, DBI, COXFA4L2, SPINK5, CA12, UGDH, RDH11,
ADI1, PTGDS, ADGRG1, LAPTM4B, PSAT1, HK2, CLU, ASNS, CYP4B1, ABCC4, ALB, HSPA5, MAGEA3, PGK1, SCGB2A2, EMP3, APOA2, UCHL3, IDI1, P4HA2, DEFB1, ME1, GARS1, ENO1, SCGB1D2,
PLOD2, KCNK3, SRPRB, SLC16A3, SLC39A8, RIOX2, CTSC, TFRC, SORD, SUB1, SLC39A14, TARS1, RPN2, GALNT2, HMGCS1, LRIG1, LDLR, ITGAE, MSMO1, SQLE, BNIP3
